Thpok-Deficient Lcmv-Specific Retroviral Transduction GSE130475 2
Mus musculus, Enrichr library RNAseq Automatic GEO Signatures Mouse

Study: GSE130475
Set type: genes differentially expressed between conditions of a GEO RNA-seq study

Up-regulated or higher (250):
1700025G04Rik, 4930486L24Rik, Abcb10, Abhd15, AC125149.3, Acp5, Acsbg1, Acss1, Acss2, Actg2, Adamts14, Adgrg5, Amigo1, Angptl4, Ap3s1, Apbb1, Apmap, Apol7e, Aqp3, Arhgef16, Arl5c, Armc7, As3mt, Atp6v1g3, Atp8b4,
B4galt7, Baiap3, BC035044, BC064078, Bckdha, Borcs7, Bst1, Cables1, Calhm6, Camk2b, Capn3, Ccdc102a, Ccdc22, Ccl5, Ccr5, Cd160, Cd2, Cd68, Cd7, Cd72, Cd80, Cd86, Cd8a, Cd8b1, Cdk5rap1,
Cdk5rap3, Cercam, Cerk, Chchd10, Chd9, Chpt1, Chst11, Cldn10, Clgn, Clybl, Cnbd2, Coq4, Cox6a2, Cracdl, Crtam, Csprs, Cst7, Ctla2a, Ctla2b, Ctnnbip1, Ctsw, Cuedc2, Dapk2, Dglucy, Dnajc15,
Dpysl5, Dse, Elovl7, Eno1b, Entrep3, Eomes, Epsti1, Esm1, Fcgrt, Fgl2, Fgr, Flot1, Fpgs, G0s2, Gadd45b, Galk1, Gbp3, Gdpd1, Gipc2, Gm5157, Gng10, Gng3, Golm2, Gpc1, Gpr160,
Gpr18, Gpr65, Gsto1, Gzma, Gzmk, Gzmm, H2-Oa, H2-Q10, Haao, Heatr9, Hid1, Hsdl2, Ica1, Ifitm10, Il10ra, Il10rb, Il15ra, Il20rb, Impdh1, Itgad, Itgax, Jaml, Katnb1, Kcnc1, Kcnip3,
Klrc2, Klrd1, Klrg1, Klrk1, L3mbtl2, Lime1, Lrrk1, Ltk, Lztfl1, Mcoln2, Mettl27, Mfge8, Mgst2, Mif, Mllt1, Myo1e, Naip2, Ncald, Ncf1, Ncf4, Nedd4, Nedd4l, Nmrk1, Nod1, Tec,
Nt5dc2, Numbl, Ogfrl1, Ostf1, P3h4, Padi2, Pak6, Pald1, Pcdhga8, Pdgfb, Pdia5, Plac8, Plcg2, Pld3, Pld4, Plekhf1, Ppp3ca, Prf1, Prrt1, Ptp4a3, Pts, Rasip1, Rbm44, Rcn3, Reck,
Ret, Rfx2, Rpgr, Rras2, Rtkn, S1pr5, Samd3, Saraf, Scpep1, Selenon, Sell, Sema4a, Sema6b, Septin4, Serp2, Serpina3g, Serpinb6a, Sfn, Shmt2, Slc14a1, Slc27a4, Lat2, Smap2, Smim3, Smpd1,
Smpdl3b, Smyd2, Snai3, Soat2, Acat2, Sorbs1, Sp100, Sp140, Sp140l2, Spag16, Spats2, Specc1, Stx1a, Suclg2, Susd1, Sytl3, Tapbpl, Tbxa2r, Tcf3, Tef, Tex11, Tlr12, Tm6sf1, Tnfrsf14, Tnfrsf8, Tppp3,
Trbj1-1, Trex1, Trgc4, Trp53i11, Tsc22d3, Tspan3, Ttc7b, Tubb3, Txk, Ube2g2, Ugcg, Usp11, Vav2, Vmp1, Wdr95, Xcl1, Zbed3, Zcchc18, Zdhhc8, Zfp358, Zfp512, Zfta, Zpbp, Zyx

Down-regulated or lower (250):
Adk, Afap1, Aff1, Aff3, Ago2, Ahr, Ajuba, Angptl2, Hap1, Apobr, Asb2, Ass1, Atp1a3, Atp9a, Axin2, B4galnt4, Bcl9, Bmf, Btg2, Btla, Capg, Ccdc141, Ccdc28b, Ccr8, Cd200,
Cd200r1, Cd22, Cd4, Cd40lg, Cd5, Cd81, Cemip2, Chn2, Chst2, Ckb, Clec2i, Coro2b, Cpeb1, CR936839.1, Crppa, Csf1, Cytip, Ddit4, Dennd2d, Dnase1l3, Dsel, Dtx1, Dusp2, Dusp5, Dusp6,
Dusp7, Dynlt3, Ecm1, Eeig1, Egr1, Egr2, Ehd3, Elk4, Endod1, Ephx1, Espn, Ext1, Faah, Fam168a, Fam43a, Fam53b, Fam8a1, Fbxo33, Galnt10, Gas2l1, Gata3, Gca, Gm11346, Gna13, Gpm6b,
Gpr155, Gramd1a, Grhl1, Grn, Gvin4, Gypc, H2-Q2, H4c17, Heg1, Hivep2, Hivep3, Hmgn3, Cpd, Hrh4, Hs3st3b1, Hspa1a, Hspa1b, Icos, Ier2, Ifi204, Ifi44, Ifih1, Ifitm3, Ifng, Igflr1,
Iigp1, Ikzf2, Il1rl1, Il1rl2, Il21, Il6ra, Il6st, Inpp4b, Insr, Irf2bp2, Isg20, Itga7, Itgb1, Itgb5, Itpr2, Itpripl2, Izumo1r, Kbtbd11, Kif13a, Klrb1f, Lbh, Lipo3, Lpp, Lratd1, Maf,
Mafg, Mapk11, Marcks, Marcksl1, Matn2, Lpcat4, Metrnl, Mfhas1, Mims2, Mpzl3, Ms4a6c, Nab2, Nav2, Nek7, Nfatc1, Nfkbid, Nfkbiz, Nr3c1, Nrp1, Oasl2, Optn, Id3, Orai1, Osgin1, P2rx7,
Padi4, Parp12, Pdcd1, Pitpnm2, Plk3, Podnl1, Poglut3, Prag1, Prkca, Prmt2ip, Ptger2, Ptgir, Ptpn1, Ptpn6, Ptpn7, Rab6b, Rabgap1l, Ramp3, Rap1gds1, Rapgef5, Rarg, Raver2, Rcsd1, Retreg1, Rgs10,
Rnase4, Zfp36, Rph3al, Runx1, S1pr1, Scrn3, Sdcbp2, Selenop, Sla, Serpinb1a, Serpinb9b, Sgms1, Ski, Slamf1, Slc26a11, Slc60a1, Slfn1, Slfn3, Slfn4, Slfn5, Smad3, Smco4, Snn, Snx2, Sp4,
Spint2, Spry1, Srfbp1, Srgn, St13, St14, St3gal2, St6gal1, St6galnac1, St8sia1, Stk39, Synpo, Tacc2, Tbc1d4, Tgfb3, Thy1, Timp2, Tlr7, Tmem106a, Tmem154, Tmem65, Tnc, Tnf, Tnfaip8, Tnfrsf13b,
Tnfrsf4, Tnfsf11, Tnfsf14, Tnfsf8, Tns2, Tox, Treml2, Trib2, Trim8, Tspan32, Txlnb, Ube2l6, Utrn, Wdfy2, Wdr26, Xlr3b, Xylt1, Zan, Zap70, Zbtb7b, Zfp318, Zfp36l1, Zfp467, Zfpm1, Zmynd8
